Gene list: MAP2K2 knockdown 96h MCF7
Species: Homo sapiens
Database: Enrichr library L1000 Kinase and GPCR Perturbations
Set type: genes differentially expressed after knockdown, knockout, mutation or overexpression of the named gene
Resource: https://clue.io/

Up-regulated or higher (300):
B3GNT2, ADGRF1, ELK1, HMHB1, GPR75, PPP6R1, TCP10L, NR1H2, OR2F2, ZNF460, PTPRU, HUWE1, MYO7B, LDHAL6B, FOXN3-AS2, BTRC, IGHG1, RARB, ZNF132, NUS1P3, KLHL29, POU3F3, PYHIN1, TAAR2, HNRNPL,
ADGRV1, MKRN3, KRT9, CAPN10, VWA8, PIK3C3, LOC100505870, KLHL35, TEX28, ZNF549, SCAI, INPP4A, H2AP, ADAMTS20, WAPL, LATS1, SLC39A9, HNRNPA3P1, OR7A17, LINS1, NPY4R, CYP19A1, RBM34, AP3S2, ZNF286A,
JMJD6, NR4A3, UBXN1, BRAF, RPL24, ZNF343, DRC11, RRAGB, YTHDF2, LOC100507164, RRAGA, BPESC1, PPEF2, OR7A5, SMG6, CCDC82, CHRNB4, GRIN2C, MFAP3L, MMP19, SNAPC3, HES2, ACBD4, DLX4, ZNF189,
DRICH1, GTPBP10, FLJ42627, PLEKHA6, IL33R, ZKSCAN8, PHLDA3, PTPN22, CNOT4, GRM6, PML, PRX, LOC100134713, RARS2, PSMB1, PI4K2A, OR6A2, ST8SIA3, IKZF2, VHL, MTMR7, RASSF7, CCR8, ATP6V1D, GABRR1,
IKZF3, TNFSF9, SCN10A, FLJ20712, KLHL11, SCN11A, ATG4A, LOC100508797, BAHCC1, NOSIP, OR2S2, LOC51145, ARK2N, OR2H1, DIAPH2-AS1, SLC25A38, NAG18, CDC40, SRC, TBP, UBOX5, RELA, CROCC, SPMAP2, TBC1D2B,
TPI1, SCAF8, OR2B2, NOX3, VPS53, ATR, FAM204A, ARHGEF17, PTPRJ, S100G, CCDC30, HR44, ASIC3, GAD2, DGKQ, AAGAB, ZNF324, MDM2, SNAPC5, RNF208, AKAP5, OR2J3, ZCCHC4, SCAND2P, MOS,
PRMT2IP, WRNIP1, GPR39, IFNA1, TRPM1, PPARD, ZNF79, CACFD1, EIF3M, IRGQ, RPS14, CRCP, LOC100131510, BTBD18, CBX8, ADCYAP1R1, NPPC, ZNF263, BAIAP2L2, ANKRD40, LALBA, TIAM2, B4GALT1, HEXIM1, KCNK13,
DNAJC16, WIPF2, TP73, AP4E1, NEU2, POLR2A, DDX52, ZNF695, KDM5C, LINC01587, LIMD1, RNF123, GCLC, LOC100505960, RPL13A, MIER2, HSF2, MTAP, RGP1, GNRHR, GPR132, MAU2, KRT37, AAK1, PAX8,
NABP1, NACA4P, EEF1B2, LOC100127886, SLC66A3, MAP3K19, ZNF3, ALOX12P2, PRO2964, SPTLC3, LOC647070, MID2, ZBTB7A, CACNA1C, DOCK5, NFRKB, APOL2, TACR3, CBLB, MT4, POLR1F, RASSF9, FGF18, OPRM1, MCF2,
NIPAL3, NDUFAF7, SOX13, RPL7, ZNF221, PLAA, PDCL, OSGIN2, RGS12, STRN3, IKZF1, MCPH1, KIR3DX1, RAB6A, IRF2BP1, ZKSCAN5, H3C6, TAS2R16, TRAF3IP2, TOM1L2, UBA7, SEMA7A, SNRPD1, CELF1, TBC1D8,
OGFR, SBNO1, PPP4R4, ZNF696, MEAK7, NPVF, RAD52, ZNF384, MAS1, KPNA1, NPY2R, CASP10, UBQLN3, KPNA5, HMGXB3, FAM186A, OR2J2, NPY6RP, KCNA2, TNFRSF4, TM9SF3, ZFR2, ALLC, ZNF157, KIR3DL1,
STAT2, FAM76A, LGALS13, CDC37L1, SRPX2, COLQ, CAMK4, CHRND, ZNF814, RFX1, SPACA1, LGALS14, GSK3A, RNF24, ZNF134, ADRA1A, OBP2A, PRG4, TEX41, TAAR5, CNOT2, CNTFR, KPNA6, DDO, RBBP5

Down-regulated or lower (300):
ACHE, ACTG1, ACTN3, ADAM20, ADAMTS7, ADAMTS8, ADAMTSL4, ADARB1, ADCY8, AKIRIN2-AS1, ALOX12B, ALOXE3, AMELY, ANKRD26, ANP32CP, APBB2, ARMC9, ASIC1, ATP1B4, ATP6V0A2, AVP, AZGP1P1, B3GALT1, BEST1, BLTP3B,
BPY2, BRD7P3, BRME1, C13ORF41, C1QL1, C22orf46P, C2CD2L, C2orf72, C3orf36, CA14, CABP2, CACNA1G, CACNA1I, CACNG5, CASP5, CC2D1A, CCDC15, CCDC71, CCR6, CDKL5, CDKN2B, CEP131, CFAP410, CHD5, CHRNA6,
CHRNB3, CHRNE, CIB2, CKMT2, CLDN14, CLN6, CLSPN, CNDP2, CNGB1, COL4A3, CORO7, CRYBA4, CYLC1, CYRIB, CYTH3, DCLK2, DHX57, DNM1, DR1, DSTYK, DTX3, EEF1AKMT2, EFCAB6, EIF1B, EIF2B1,
ENOPH1, EPO, EVI5, EXOC6B, FABP2, FAM153A, FBXO21, FBXO40, FCN2, FOXL1, FOXN1, GABARAPL3, GALR1, GDNF, GGTLC2, GLI2, GNAT1, GNGT1, GPR19, GPR45, GPRIN2, GRHPR, GRID2, GRIP2, GRM8,
GRPR, GSTCD, HCN4, HCRTR2, HECW1, HLCS, HMGB1, HNF4G, HNRNPA1, HNRNPD, ICMT, ID2B, IDI2-AS1, IFNA10, IFNA6, IL27RA, IMPG2, INSRR, INVS, IRS4, KANK3, KCNA10, KCNC2, KCNE2, KCNK7,
KIAA0087, KIAA0509, KIAA0586, KIAA1661, KPLCE, KRT32, KRT33A, KRTAP2-4, KRTAP4-7, KSR1, L3MBTL1, LAMA1, LAMB4, LDB3, LINC02249, LMAN1L, LOC145678, LOC257152, LOC400084, LRAT, LRP6, LRRC20, LRRC75B, MAG, MAGOH2P,
MAK, MCUR1, MGC4859, MIOS, MKRN7P, MMP16, MTFR1, MTMR1, MUC3A, MYH6, MYL10, MYLK3, MYOZ3, NAGA, NAV3, NCAPH2, NDST1, NEK3, NKX6-1, NOS1, NOVA2, NPHP4, NR2E3, NRL, NSUN7,
NT5M, NUDT7, NUP88, OGG1, OR10H2, OR2F1, OR5I1, OR7A10, P2RY4, PAWR, PAX3, PBOV1, PCDH11X, PCDHA2, PCDHA9, PCDHB17P, PCDHGA1, PCDHGA3, PCDHGB6, PDE1C, PDE6A, PDIA2, PFKFB2, PFKFB4, PGM3,
PGRMC1, PIK3R2, PIN1P1, PIWIL2, PKNOX2, PLCH1, POU2F3, POU3F2, POU3F4, PPARA, PPIA, PPIC, PPIF, PPP1R3A, PRDM9, PREX2, PRKACG, PRSS53, RAMP2, RAP1A, RBBP9, RBMS3, RBMY2FP, RBPJL, RDH8,
RFX3, RGS6, RGSL1, RIMS3, ROBO3, RPA4, RPL29, RPS3A, RPS6, RSBN1, S100A13, S100A5, SAP130, SIGLEC7, SIGLEC8, SIRT5, SLC13A3, SLC19A4P, SLC22A13, SLC22A17, SLC25A4, SLC28A2, SLC2A4, SLC34A1, SLC5A4,
SLC9A3, SLCO1A2, SLCO5A1, SNPH, SNX29P2, SPIN2A, ST7L, STX2, SYDE1, TACR1, TADA3, TAF1, TAS2R9, TBL1Y, TBX4, TCTN1, TEDAR, TEP1, TEX13A, TLL1, TMEM106C, TMEM238L, TMEM39B, TPT1P8, TRAV8-3,
TRMT44, TRNAU1AP, TRO, TRPV5, TULP3, UBE2D1, UBE2D2, UCP1, UGP2, USP22, VENTX, VPS45, VPS72, VSX1, WASHC5, WNT8B, XIST, YME1L1, ZIC4, ZNF239, ZNF257, ZNF471, ZNF484, ZNF639, ZNF839
